# CPC014 MCF7 6H-hy-10159-10.0

Organism: Homo sapiens
Source: Enrichr library LINCS L1000 Chem Pert
Set type: genes differentially expressed after treatment with a drug or compound
Resource: https://clue.io/

Up-regulated or higher (45):
- TM4SF1 (transmembrane 4 L six family member 1)
- DOCK9 (dedicator of cytokinesis 9)
- CAV1 (caveolin 1)
- CYSLTR2 (cysteinyl leukotriene receptor 2)
- DHRS7 (dehydrogenase/reductase 7)
- CACNG4 (calcium voltage-gated channel auxiliary subunit gamma 4)
- CACNG5 (calcium voltage-gated channel auxiliary subunit gamma 5)
- TDRD3 (tudor domain containing 3)
- ZNF132 (zinc finger protein 132)
- ADCY2 (adenylate cyclase 2)
- CSHL1 (chorionic somatomammotropin hormone like 1)
- ADH5 (alcohol dehydrogenase 5 (class III), chi polypeptide)
- CD40 (CD40 molecule)
- GOLGA2 (golgin A2)
- ABI2 (abl interactor 2)
- ACAA2 (acetyl-CoA acyltransferase 2)
- ATP11B (ATPase phospholipid transporting 11B (putative))
- ALDH7A1 (aldehyde dehydrogenase 7 family member A1)
- NPM1 (nucleophosmin 1)
- LHCGR (luteinizing hormone/choriogonadotropin receptor)
- CAPN10 (calpain 10)
- NPHP4 (nephrocystin 4)
- MYO1F (myosin IF)
- ADAMTS8 (ADAM metallopeptidase with thrombospondin type 1 motif 8)
- ASRGL1 (asparaginase and isoaspartyl peptidase 1)
- MEAK7 (MTOR associated protein MEAK7)
- NCK2 (NCK adaptor protein 2)
- CBLL1 (Cbl proto-oncogene like 1)
- FAM149B1 (family with sequence similarity 149 member B1)
- ARHGEF4 (Rho guanine nucleotide exchange factor 4)
- RAB11B (RAB11B, member RAS oncogene family)
- FBXO9 (F-box protein 9)
- SMNDC1 (survival motor neuron domain containing 1)
- CCR9 (C-C motif chemokine receptor 9)
- PGM1 (phosphoglucomutase 1)
- COPZ1 (coat protein complex I subunit zeta 1)
- CDH6 (cadherin 6)
- BAG4 (BAG cochaperone 4)
- CRB1 (crumbs cell polarity complex component 1)
- IFT122 (intraflagellar transport 122)
- EDEM1 (ER degradation enhancing alpha-mannosidase like protein 1)
- EYA2 (EYA transcriptional coactivator and phosphatase 2)
- ARID5B (AT-rich interaction domain 5B)
- GUF1 (GTP binding elongation factor GUF1)
- AOX1 (aldehyde oxidase 1)

Down-regulated or lower (11):
- CXCL2 (C-X-C motif chemokine ligand 2)
- ESRRA (estrogen related receptor alpha)
- ADD3 (adducin 3)
- TSPAN3 (tetraspanin 3)
- NALF2 (NALCN channel auxiliary factor 2)
- EML3 (EMAP like 3)
- PPWD1 (peptidylprolyl isomerase domain and WD repeat containing 1)
- ATP8B2 (ATPase phospholipid transporting 8B2)
- IGHM (immunoglobulin heavy constant mu)
- CENPC (centromere protein C)
- AMOT (angiomotin)
